Organism: Homo sapiens
Source: Enrichr library L1000 Kinase and GPCR Perturbations
Set type: genes differentially expressed after knockdown, knockout, mutation or overexpression of the named gene
Resource: https://clue.io/

Up-regulated or higher (300):
STX6 LZTS1 MFNG TMEM209 NOTCH4 MEP1B REPS1 KRT8P12 GPR4 USP49 PCDHGA11 MARS1 CFAP74 MPIG6B ZNF696 ISG20L2 SSTR2 GPR45 LARGE1 AKAP4 CEACAM21 GALR2 EN1 TACR1 ANKMY1
CEP135 KIAA0040 LPAL2 ATG4B HDGFL3 NMUR1 MAU2 CDK2 ANP32A-IT1 OR3A2 TBX5 KRT3 CRHR1 PSG11 BTBD7 KCNMB3 TREH LINC02249 RAD52 GTF3C5 NFX1 NYX ERICH1 KCNQ4 KCNAB2
ABCC8 SLC12A3 GPR3 GBX1 LRIT1 LMTK2 ATF2 APBA1 LOC100294145 DPY19L1P1 ATP8B2 ZNF142 MSI1 OSBPL7 DLGAP2 CABP1 CCDC106 KCNK13 MBL1P POM121L2 DLX6 SIGLEC8 GCNT4 GABRA3 NR2C2
NTN3 IGF2-AS ROBO4 OR2H2 PMCHL1 HOXB8 BLK GCM1 HOXD12 ADAM30 ACTL7B MSH4 AFF3 MON1B SLC5A12 PCDH11X SOX14 TRAF3IP2 ZNF589 DHX58 GON4L CRACDL CFAP44 NUDT7 XYLB
CYP2U1 SLC10A2 ARHGEF7 BMP3 ZNF79 KSR1 CEP250 QSER1 XRCC3 SLC22A6 GHRH CATSPERG LLPH TCFL5 NCLN NF1 PDX1 SIRT6 RAPGEF1 IL23A PPIEL ZNF154 PAFAH2 LMAN2 KLF17P1
SP3P CSPP1 TAS2R13 NEU2 CRYBB2P1 MTNR1B SMCHD1 EXTL1 HTR7 ATXN8OS URB1 GPT PNMA3 PREX2 ICOSLG DCHS2 FSCN2 CHRNA10 SPIDR ZC3H15 PFN1 KCNH4 OSGIN2 IL9R NOS2
HRH2 RBP3 GHSR DNM2 ADAMTS7 UCP3 NIPBL FASLG JAK3 MAST2 CLN6 GMEB2 NOS1 WFDC8 C13ORF41 RNLS SMG7-AS1 CUBN HESX1 POU3F2 NDUFAF5 OR2J2 TNR TMSB10 TUBB7P
PDGFB PELP1 ZNF460 TMEM238L MIA2 MYH13 DEDD GNAT3 FGF18 ZZEF1 TBXA2R RPS3A H2AC16 ZNF224 NPFF RFX3 MAP4K2 SH2D3C FRMD1 KCNV2 GBX2 MAP1A CCDC9 IBA57 SLC2A4
PCDHA2 CHRNG SLC22A13 IL36R PDE7B PLEKHA8P1 GATA2 BAZ2A H2BC11 TCF3 POU6F1 SCAND2P VPS53 AMELY CABP2 INPP5K SLC9A3 CROCCP3 UNC13A GAPDHS HCRT LIMK1 PRR34 CYLC1 KCNC4
MYH15 SAA3P ADAM22 KLHL35 LILRA5 CCDC85B EXOSC1 PMCH DCLK2 DSTYK INE1 OXT EMX1 BACH1 NFKB2 BTK RASSF8 CHRNA4 SLC8A1 KIF1C SOX1 HCFC1 CYP2A7P1 GRIP1 N4BP3
KCNA10 SLC34A1 ADRA1A MSH6 INPP4B GHR RBMXL2 RFXAP HOXD9 COLQ CIITA BTN2A3P RS1 GPR75 FUT7 ZNF362 SLC19A1 DTNB RPL23AP53 RUBCN HCRTR2 NPY4R ALX3 SBF1 KANK2
PVT1 GRAP SNAPC3 MTNAP1 TRPC7 PRAMEF12 LOC157562 RXRB WRNIP1 NOL10 ERG CPNE7 FKBP4 VWA7 CRYBA4 PFKL TGS1 CCT8L2 SNHG20 FSTL4 TCL6 ZNF639 CNNM1 IFNW1 TMSB4Y

Down-regulated or lower (300):
ABCC10, ACTR8, ADPRH, ANKMY2, AP1AR, AP3S2, ARF4, ARHGEF17, ARL1, ARL2BP, ARL4D, ARMC8, ARMCX3, ARMH3, ASAP1-IT1, ATP6V1D, AVL9, AVPR1B, B4GALT4, BAIAP2, BBIP1, BBS9, BICDL1, BLTP1, BMP1,
BMP4, BRAF, BRD3OS, C10orf95, C11orf68, C1orf50, C5AR2, C6orf47, C9orf40, CABP5, CACFD1, CACNA1G, CARD14, CCDC93, CCNP, CDC23, CDK13, CDK5, CDKL3, CDS1, CEACAM3, CEP76, CFL1, CHAT, CLASP2,
CLTC, CNOT8, CNTN2, COX10, CSF2, CSNK1A1, DAGLA, DAP, DDX27, DELE1, DGKQ, DHX35, DLGAP4, DNAJC16, DOLPP1, DRC11, DUSP3, E2F4, EEF1A1, EIF4G2, ELAC2, EMSY, ERC1, ERC2-IT1, ERG28,
ERN2, FAM182B, FAM32A, FAM66D, FAM76A, FASTK, FEM1B, FER, FH, FN1, FOXD2, FRS3, GABRG2, GAN, GDAP2, GDF15, GFPT1, GIN1, GJB3, GM2A, GNAO1, GNL3L, GP6, GRID2, GSTZ1,
GTPBP8, H2AC18, H4C13, HDAC11, HDAC3, HERC3, HOXB9, HRAS, HTR6, HUS1, IGHG1, IGLV4-60, IGLV6-57, IKBKG, IL11, IL17A, IL22, IL3, ING2, INVS, IPPK, JMJD6, JMJD7, KEAP1, KIR3DX1,
KLF8, KLHL22, KLHL29, KPNA3, KRT19P2, KRT37, KRT75, KRTAP5-8, KRTAP5-9, LINC01711, LMO1, LOC100130331, LOC100134713, LRRC37BP1, LRRC8E, LY6G6D, LY6G6E, MADD, MAP2K4, ME1, MEAK7, MED7, MEGF6, MLH3, MRPS18A,
MSL3, MTCH1, MVK, MYCNOS, MYT1, N4BP1, NAA80, NAGLU, NCBP1, NCR1, NCS1, NDEL1, NENF, NIPAL2, NIPSNAP1, NR2F6, NR6A1, NRL, NUBP1, OARD1, OPN1SW, OPRL1, OR12D2, OSM, OXA1L,
OXSR1, P2RX7, P2RY2, PABPN1, PAFAH1B2, PALS1, PCDHB1, PDCL, PDLIM4, PDLIM7, PEX14, PGAP2, PHF1, PHF2, PIWIL2, PJA1, PLD2, PLPPR2, POLR2L, POLR3B, POU3F1, PPCS, PPFIA3, PRKAR2A, PRSS22,
PSMC1, PTGER1, PTPN21, RAB14, RABGGTA, RASA1, RASAL2, RBBP9, RBFOX1, RCHY1, RGCC, RHEB, RIN3, RNF170, RNH1, RPGRIP1, RPL21, RPL23A, RPL30, RPL32, RPL37, RPL39, RPL41, RPL7A, RPS10,
RPS18, RPS23, RPS27A, RPS29, RPS3, RPS4X, RREB1, RRH, RTN4, RUNX1T1, SCAP, SDR39U1, SENP5, SH2D4A, SLC35A1, SLC49A3, SLC66A3, SMAD5-AS1, SNTB2, SNX27, SPINT3, SRPK2, ST8SIA2, STK38, STK4,
STRN, STX17, STX4, SUMO2, SUPT3H, TACR2, TAS2R8, TBC1D2, TBCC, TBL2, TBR1, TBX6, TEAD1, TEAD3, TECPR2, TEDAR, TES, TFDP3, THTPA, TM9SF1, TMUB2, TOX4, TPSG1, TPT1, TRMO,
TSC22D2, TTC31, TTC4, TUB, UBE2D4, ULBP1, USP33, USP46, WSCD2, XKR8, YAP1, YIF1B, ZAP70, ZBTB1, ZC4H2, ZDHHC6, ZFP64, ZFYVE21, ZMYM4, ZNF175, ZNF189, ZNF205-AS1, ZNF250, ZNF614, ZPR1

Set: CSNK2A1 knockdown 96h HEPG2
